Set: Prestwick-857-3016
Species: Homo sapiens
Database: Harmonizome dataset CMAP Signatures of Differentially Expressed Genes for Small Molecules
Set type: small molecule perturbation
Association: gene-small molecule associations by differential expression of gene following small molecule perturbation
Measurement: gene expression by microarray

Increased expression (98):
LOX, EFNB3, PMEPA1, PYCR3, KL, PTPN1, CXCR3, TMEM242, CENPO, TGM4, LAMP1, THPO, GPX2, BMP8A, APC, SPSB1, RPH3AL, RAB11B, GNB1L, EMID1, GLE1, ARAP1, FBXO22, CHMP6, GTF2A1,
ZNF10, NFASC, FOXA2, OR10C1, EDDM3B, TMOD1, BMP7, PLXNB3, PML, CMAHP, FBLN1, VCX2, PPP2CB, RNGTT, GAN, SOCS3, PTH1R, RETN, SENP6, AGBL3, KLHL3, NMT1, SPOCK2, OGFR, AGER,
RBP4, PTGES, EGOT, MMP19, ADAMTS8, ALDH1A3, TACR1, PPP4R3B, MLXIP, NOX1, HOMER3, NR5A2, GABARAPL3, EFNA3, BTRC, MUC1, TRIP6, LAMB4, RASAL2, TFAP2B, TECPR2, PDE10A, RASSF8, PTHLH, PDLIM7,
TNPO2, NCR1, CDC42EP4, MBNL1, P2RY11, ADGRB3, MS4A4A, PPP2R2B, RAB26, INF2, TFAP2A, PAX5, KNG1, ATP13A2, COX6A2, CSF1, CFAP410, CHST7, REEP2, HOXB3, F7, NOL10, SLC37A1

Decreased expression (97):
- FAM106A (family with sequence similarity 106 member A)
- ZDHHC14 (zDHHC palmitoyltransferase 14)
- SKI (SKI proto-oncogene)
- CYP2U1 (cytochrome P450 family 2 subfamily U member 1)
- HRAS (HRas proto-oncogene, GTPase)
- NINJ2 (ninjurin 2)
- ADGRD2 (adhesion G protein-coupled receptor D2)
- PADI2 (peptidyl arginine deiminase 2)
- GTF3C5 (general transcription factor IIIC subunit 5)
- GNRH1 (gonadotropin releasing hormone 1)
- NLGN1 (neuroligin 1)
- NMUR1 (neuromedin U receptor 1)
- CNN1 (calponin 1)
- MRPS18C (mitochondrial ribosomal protein S18C)
- C8A (complement C8 alpha chain)
- PBOV1 (prostate and breast cancer overexpressed 1)
- ACADSB (acyl-CoA dehydrogenase short/branched chain)
- SP1 (Sp1 transcription factor)
- FBXL7 (F-box and leucine rich repeat protein 7)
- DTX4 (deltex E3 ubiquitin ligase 4)
- ZNF484 (zinc finger protein 484)
- HOXC8 (homeobox C8)
- CCDC33 (coiled-coil domain containing 33)
- ABL2 (ABL proto-oncogene 2, non-receptor tyrosine kinase)
- CDR2L (cerebellar degeneration related protein 2 like)
- TAF13 (TATA-box binding protein associated factor 13)
- KPTN (kaptin, actin binding protein)
- VASP (vasodilator stimulated phosphoprotein)
- CD79B (CD79b molecule)
- PLA2G3 (phospholipase A2 group III)
- PPP1R2C (PPP1R2 family member C)
- ZNF696 (zinc finger protein 696)
- NNAT (neuronatin)
- IFIT2 (interferon induced protein with tetratricopeptide repeats 2)
- ZNF749 (zinc finger protein 749)
- NME8 (NME/NM23 family member 8)
- SMR3B (submaxillary gland androgen regulated protein 3B)
- TFDP3 (transcription factor Dp family member 3)
- CLCF1 (cardiotrophin like cytokine factor 1)
- CDKL3 (cyclin dependent kinase like 3)
- ZNF81 (zinc finger protein 81)
- RBM12B-AS1 (RBM12B antisense RNA 1)
- GNL3LP1 (G protein nucleolar 3 like pseudogene 1)
- MBL1P (mannose binding lectin 1, pseudogene)
- PDE7B (phosphodiesterase 7B)
- IBSP (integrin binding sialoprotein)
- BTF3P11 (basic transcription factor 3 pseudogene 11)
- ST8SIA5 (ST8 alpha-N-acetyl-neuraminide alpha-2,8-sialyltransferase 5)
- LRP5L (LDL receptor related protein 5 like (pseudogene))
- RAPGEFL1 (Rap guanine nucleotide exchange factor like 1)
- STATH (statherin)
- H3C8 (H3 clustered histone 8)
- GPR35 (G protein-coupled receptor 35)
- MAFB (MAF bZIP transcription factor B)
- FRMPD1 (FERM and PDZ domain containing 1)
- SLC5A5 (solute carrier family 5 member 5)
- LIME1 (Lck interacting transmembrane adaptor 1)
- CFAP45 (cilia and flagella associated protein 45)
- UBL4A (ubiquitin like 4A)
- N4BP2L2-IT2 (N4BPL2 intronic transcript 2)
- KCNK12 (potassium two pore domain channel subfamily K member 12)
- CD3D (CD3 delta subunit of T-cell receptor complex)
- TPSB2 (tryptase beta 2)
- TCHH (trichohyalin)
- TIMP2 (TIMP metallopeptidase inhibitor 2)
- ENTPD5 (ectonucleoside triphosphate diphosphohydrolase 5)
- RPGRIP1L (RPGRIP1 like)
- HOXA6 (homeobox A6)
- EEF1A2 (eukaryotic translation elongation factor 1 alpha 2)
- PCK1 (phosphoenolpyruvate carboxykinase 1)
- VHL (von Hippel-Lindau tumor suppressor)
- HOXD10 (homeobox D10)
- ABCG2 (ATP binding cassette subfamily G member 2 (JR blood group))
- ALDOAP2 (ALDOA pseudogene 2)
- CBLIF (cobalamin binding intrinsic factor)
- HOXC10 (homeobox C10)
- CYP2W1 (cytochrome P450 family 2 subfamily W member 1)
- APOC4 (apolipoprotein C4)
- JPH3 (junctophilin 3)
- CEP15 (centrosomal protein 15)
- CDK20 (cyclin dependent kinase 20)
- GRB7 (growth factor receptor bound protein 7)
- TMC5 (transmembrane channel like 5)
- TOM1 (target of myb1 membrane trafficking protein)
- ITGA2 (integrin subunit alpha 2)
- GJA1 (gap junction protein alpha 1)
- ATP8B2 (ATPase phospholipid transporting 8B2)
- CNPY4 (canopy FGF signaling regulator 4)
- LOC57399
- TMEM212 (transmembrane protein 212)
- PROX1 (prospero homeobox 1)
- CLCN5 (Cl-/H+ antiporter 5)
- OLR1 (oxidized low density lipoprotein receptor 1)
- GUCA2A (guanylate cyclase activator 2A)
- CD37 (CD37 molecule)
- STAG3L4 (STAG3 cohesin complex component like 4 (pseudogene))
- JAM3 (junctional adhesion molecule 3)
